Organism: Homo sapiens
Source: Enrichr library LINCS L1000 Chem Pert
Set type: genes differentially expressed after treatment with a drug or compound
Resource: https://clue.io/

Up-regulated or higher (48):
ANKRA2 ARG2 ARID1A ASRGL1 ATP2B2 BAX BBLN C2CD2L C5 CCDC144A CCR2 CDC42 CNOT8 COCH COPS7B COPS8 DHRS12 DICER1 DLGAP2 DNAH3 EDA ELK1 ETAA1 ETHE1 GABRA6
GBE1 GOLGA1 HADHA HSPH1 IGHM ITCH KIF15 LHCGR MCOLN1 MELK MIF NAXD PGRMC1 PHGDH PLS1 POLD4 RETREG2 RPP38 SEC61A2 SNTB2 TCF20 TEDC2 ZNF586

Down-regulated or lower (43):
- AP1M2 (adaptor related protein complex 1 subunit mu 2)
- IL6 (interleukin 6)
- ATP6V0C (ATPase H+ transporting V0 subunit c)
- CIAPIN1 (cytokine induced apoptosis inhibitor 1)
- BCR (BCR activator of RhoGEF and GTPase)
- LINC01565 (long independently transcribed non-coding RNA 1565)
- SH3BP5 (SH3 domain binding protein 5)
- SMNDC1 (survival motor neuron domain containing 1)
- RUVBL1 (RuvB like AAA ATPase 1)
- ASAH1 (N-acylsphingosine amidohydrolase 1)
- AVPR1A (arginine vasopressin receptor 1A)
- PTPN1 (protein tyrosine phosphatase non-receptor type 1)
- CISD1 (CDGSH iron sulfur domain 1)
- ARHGAP25 (Rho GTPase activating protein 25)
- DRAM1 (DNA damage regulated autophagy modulator 1)
- FDFT1 (farnesyl-diphosphate farnesyltransferase 1)
- EFHD1 (EF-hand domain family member D1)
- EIF3M (eukaryotic translation initiation factor 3 subunit M)
- ACSBG1 (acyl-CoA synthetase bubblegum family member 1)
- TMEM109 (transmembrane protein 109)
- BCLAF1 (BCL2 associated transcription factor 1)
- HLA-DMA (major histocompatibility complex, class II, DM alpha)
- GGCX (gamma-glutamyl carboxylase)
- BMP6 (bone morphogenetic protein 6)
- ASB6 (ankyrin repeat and SOCS box containing 6)
- PAX8 (paired box 8)
- AP3D1 (adaptor related protein complex 3 subunit delta 1)
- HCN2 (hyperpolarization activated cyclic nucleotide gated potassium and sodium channel 2)
- NPR2 (natriuretic peptide receptor 2)
- CARMIL1 (capping protein regulator and myosin 1 linker 1)
- HLA-DQB1 (major histocompatibility complex, class II, DQ beta 1)
- LYRM1 (LYR motif containing 1)
- ABCG1 (ATP binding cassette subfamily G member 1)
- FGA (fibrinogen alpha chain)
- NPBWR2 (neuropeptides B and W receptor 2)
- CCNH (cyclin H)
- LMO4 (LIM domain only 4)
- PMP22 (peripheral myelin protein 22)
- CLDN7 (claudin 7)
- FEZ2 (fasciculation and elongation protein zeta 2)
- NTRK2 (neurotrophic receptor tyrosine kinase 2)
- FAM149B1 (family with sequence similarity 149 member B1)
- EPS8 (EGFR pathway substrate 8, signaling adaptor)

Gene set: CPC010 HA1E 6H-geldanamycin-10.0
